hydrochlorothiazide-1487
Homo sapiens, Enrichr library Old CMAP

Set type: genes differentially expressed after treatment with a drug or compound
Resource: http://www.broadinstitute.org/cmap/

Up-regulated or higher (100):
- ACP3 (acid phosphatase 3)
- ACTL8 (actin like 8)
- ADAMTS13 (ADAM metallopeptidase with thrombospondin type 1 motif 13)
- ADCY6 (adenylate cyclase 6)
- AGFG2 (ArfGAP with FG repeats 2)
- AGMAT (agmatinase (putative))
- ALPK1 (alpha kinase 1)
- ANKRD12 (ankyrin repeat domain 12)
- ANP32A-IT1 (ANP32A intronic transcript 1)
- APBB2 (amyloid beta precursor protein binding family B member 2)
- BEX4 (brain expressed X-linked 4)
- CACNB1 (calcium voltage-gated channel auxiliary subunit beta 1)
- CAMK4 (calcium/calmodulin dependent protein kinase IV)
- CDC42 (cell division cycle 42)
- CHAC1 (ChaC glutathione specific gamma-glutamylcyclotransferase 1)
- CHKB (choline kinase beta)
- CLN5 (CLN5 lysosomal BMP synthase)
- CORO7 (coronin 7)
- CRYGD (crystallin gamma D)
- CTIF (cap binding complex dependent translation initiation factor)
- CYP2R1 (cytochrome P450 family 2 subfamily R member 1)
- DLC1 (DLC1 Rho GTPase activating protein)
- DNAJA4 (DnaJ heat shock protein family (Hsp40) member A4)
- DOK5 (docking protein 5)
- EDNRA (endothelin receptor type A)
- ENGASE (endo-beta-N-acetylglucosaminidase)
- ENO3 (enolase 3)
- FBLN1 (fibulin 1)
- FBN2 (fibrillin 2)
- FGF2 (fibroblast growth factor 2)
- FOS (Fos proto-oncogene, AP-1 transcription factor subunit)
- FOSL1 (FOS like 1, AP-1 transcription factor subunit)
- FOXI1 (forkhead box I1)
- GJA4 (gap junction protein alpha 4)
- GK (glycerol kinase)
- GNPTAB (N-acetylglucosamine-1-phosphate transferase subunits alpha and beta)
- GRK2 (G protein-coupled receptor kinase 2)
- H4C1 (H4 clustered histone 1)
- HAP1 (huntingtin associated protein 1)
- HFE (homeostatic iron regulator)
- HIVEP3 (HIVEP zinc finger 3)
- HNRNPU (heterogeneous nuclear ribonucleoprotein U)
- HPCAL4 (hippocalcin like 4)
- IGHA1 (immunoglobulin heavy constant alpha 1)
- IGL (immunoglobulin lambda locus)
- IGLL1 (immunoglobulin lambda like polypeptide 1)
- IQCE (IQ motif containing E)
- ITPR1 (inositol 1,4,5-trisphosphate receptor type 1)
- KANSL1L (KAT8 regulatory NSL complex subunit 1 like)
- KIR2DS1 (killer cell immunoglobulin like receptor, two Ig domains and short cytoplasmic tail 1)
- LDB3 (LIM domain binding 3)
- LOC100287076
- LOC100288939
- LRP6 (LDL receptor related protein 6)
- MAFB (MAF bZIP transcription factor B)
- MAGOH2P (mago homolog 2, pseudogene)
- METTL2B (methyltransferase 2B, tRNA N3-cytidine)
- MID1 (midline 1)
- MIR9-1HG (MIR9-1 host gene)
- MTCL2 (microtubule crosslinking factor 2)
- NF1 (neurofibromin 1)
- NGLY1 (N-glycanase 1)
- NIPAL2 (NIPA like domain containing 2)
- NRSN2 (neurensin 2)
- NUP50 (nucleoporin 50)
- PADI1 (peptidyl arginine deiminase 1)
- PARP16 (poly(ADP-ribose) polymerase family member 16)
- PARVA (parvin alpha)
- PCDH17 (protocadherin 17)
- PLCB3 (phospholipase C beta 3)
- PPIL2 (peptidylprolyl isomerase like 2)
- PTCRA (pre T cell antigen receptor alpha)
- RBM34 (RNA binding motif protein 34)
- RNF122 (ring finger protein 122)
- S100A6 (S100 calcium binding protein A6)
- S100A8 (S100 calcium binding protein A8)
- SAFB (scaffold attachment factor B)
- SCAPER (S-phase cyclin A associated protein in the ER)
- SCARA3 (scavenger receptor class A member 3)
- SGCG (sarcoglycan gamma)
- SGSM3 (small G protein signaling modulator 3)
- SIGLEC6 (sialic acid binding Ig like lectin 6)
- SLC12A8 (solute carrier family 12 member 8)
- SLC17A2 (solute carrier family 17 member 2)
- SOAT2 (sterol O-acyltransferase 2)
- SPHK2 (sphingosine kinase 2)
- ST3GAL5 (ST3 beta-galactoside alpha-2,3-sialyltransferase 5)
- STK24 (serine/threonine kinase 24)
- STS (steroid sulfatase)
- TGM2 (transglutaminase 2)
- TM2D1 (TM2 domain containing 1)
- TRAK1 (trafficking kinesin protein 1)
- TRIM14 (tripartite motif containing 14)
- TRPM2 (transient receptor potential cation channel subfamily M member 2)
- TWF2 (twinfilin actin binding protein 2)
- USB1 (U6 snRNA biogenesis phosphodiesterase 1)
- VSX1 (visual system homeobox 1)
- WHR1 (winged helix repair factor 1)
- ZNF329 (zinc finger protein 329)
- ZNF862 (zinc finger protein 862)

Down-regulated or lower (100):
- ABHD14A (abhydrolase domain containing 14A)
- ABHD17B (abhydrolase domain containing 17B, depalmitoylase)
- ACO1 (aconitase 1)
- ACTG2 (actin gamma 2, smooth muscle)
- ACYP2 (acylphosphatase 2)
- ADRA2C (adrenoceptor alpha 2C)
- ALOX12P2 (arachidonate 12-lipoxygenase pseudogene 2)
- ARHGAP4 (Rho GTPase activating protein 4)
- ASPHD1 (aspartate beta-hydroxylase domain containing 1)
- ATAD3A (ATPase family AAA domain containing 3A)
- C19orf73 (chromosome 19 open reading frame 73)
- CBX4 (chromobox 4)
- CCDC69 (coiled-coil domain containing 69)
- CCT6B (chaperonin containing TCP1 subunit 6B)
- CHML (CHM like Rab escort protein)
- CHST7 (carbohydrate sulfotransferase 7)
- CLCN5 (Cl-/H+ antiporter 5)
- CNPY3 (canopy FGF signaling regulator 3)
- CTC1 (CST telomere replication complex component 1)
- CUEDC1 (CUE domain containing 1)
- CYP2J2 (cytochrome P450 family 2 subfamily J member 2)
- DEF6 (DEF6 guanine nucleotide exchange factor)
- DKFZP547G183
- DUSP2 (dual specificity phosphatase 2)
- ELP3 (elongator acetyltransferase complex subunit 3)
- ERCC4 (ERCC excision repair 4, endonuclease catalytic subunit)
- ERN1 (endoplasmic reticulum to nucleus signaling 1)
- FGD1 (FYVE, RhoGEF and PH domain containing 1)
- FLVCR2 (FLVCR choline and putative heme transporter 2)
- FOXN2 (forkhead box N2)
- FRAT1 (FRAT regulator of Wnt signaling pathway 1)
- FSTL3 (follistatin like 3)
- GAMT (guanidinoacetate N-methyltransferase)
- GATB (glutamyl-tRNA amidotransferase subunit B)
- GBF1 (golgi brefeldin A resistant guanine nucleotide exchange factor 1)
- GLRX (glutaredoxin)
- GTF3C5 (general transcription factor IIIC subunit 5)
- GUSBP3 (GUSB pseudogene 3)
- H2AC13 (H2A clustered histone 13)
- HSD17B1 (hydroxysteroid 17-beta dehydrogenase 1)
- HSD17B11 (hydroxysteroid 17-beta dehydrogenase 11)
- INAVA (innate immunity activator)
- INPP5E (inositol polyphosphate-5-phosphatase E)
- IRF1 (interferon regulatory factor 1)
- KCNK15 (potassium two pore domain channel subfamily K member 15)
- KLHL26 (kelch like family member 26)
- KLK6 (kallikrein related peptidase 6)
- KRI1 (KRI1 homolog)
- LAMA3 (laminin subunit alpha 3)
- LMCD1 (LIM and cysteine rich domains 1)
- LMNB1 (lamin B1)
- LOC100291860
- LOC730101 (uncharacterized LOC730101)
- LZTS3 (leucine zipper tumor suppressor family member 3)
- MAP9 (microtubule associated protein 9)
- MCOLN1 (mucolipin TRP cation channel 1)
- MED9 (mediator complex subunit 9)
- MOK (MOK protein kinase)
- MUL1 (mitochondrial E3 ubiquitin protein ligase 1)
- MVP (major vault protein)
- NDE1 (nudE neurodevelopment protein 1)
- NKX3-2 (NK3 homeobox 2)
- NRBF2 (nuclear receptor binding factor 2)
- PIK3R2 (phosphoinositide-3-kinase regulatory subunit 2)
- PMCH (pro-melanin concentrating hormone)
- RAB3IL1 (RAB3A interacting protein like 1)
- RIN2 (Ras and Rab interactor 2)
- RPUSD2 (RNA pseudouridine synthase domain containing 2)
- SERPINA5 (serpin family A member 5)
- SGK1 (serum/glucocorticoid regulated kinase 1)
- SHARPIN (SHANK associated RH domain interactor)
- SLC39A7 (solute carrier family 39 member 7)
- SMPD2 (sphingomyelin phosphodiesterase 2)
- SND1-IT1 (SND1 intronic transcript 1)
- SNUPN (snurportin 1)
- SRD5A3 (steroid 5 alpha-reductase 3)
- SYNJ2BP (synaptojanin 2 binding protein)
- TGFBRAP1 (transforming growth factor beta receptor associated protein 1)
- THNSL1 (threonine synthase like 1)
- THRAP3 (thyroid hormone receptor associated protein 3)
- TRAF2 (TNF receptor associated factor 2)
- TRAF6 (TNF receptor associated factor 6)
- TTC23 (tetratricopeptide repeat domain 23)
- TTC33 (tetratricopeptide repeat domain 33)
- USP36 (ubiquitin specific peptidase 36)
- VASP (vasodilator stimulated phosphoprotein)
- VEGFB (vascular endothelial growth factor B)
- VIPR1 (vasoactive intestinal peptide receptor 1)
- WLS (Wnt ligand secretion mediator)
- XK (X-linked Kx blood group antigen, Kell and VPS13A binding protein)
- XPNPEP3 (X-prolyl aminopeptidase 3)
- ZBTB22 (zinc finger and BTB domain containing 22)
- ZBTB6 (zinc finger and BTB domain containing 6)
- ZNF205 (zinc finger protein 205)
- ZNF492 (zinc finger protein 492)
- ZNF557 (zinc finger protein 557)
- ZNF654 (zinc finger protein 654)
- ZNF675 (zinc finger protein 675)
- ZNF770 (zinc finger protein 770)
- ZSCAN31 (zinc finger and SCAN domain containing 31)
